Organism: Homo sapiens
Source: CM4AI KOLF21J CRISPRi Gene Perturbation Atlas, Harmonizome

Up-regulated genes (204):
ABCD3 ACAA2 ACER1 ADH1A ALDH1L1 ALKBH8 ARHGAP40 ARL5C ARSG ATP13A5 ATP1A4 BANF2 BOLA2 BRICD5 BTNL2 C1QTNF8 C3AR1 CA6 CABLES2 CACNG3 CAMK2A CAMSAP1 CCDC177 CCDC9B CCL27
CCNO CD34 CES5A CFI CLDN14 CLDN16 CLEC18C CLIC3 CNTN6 CRTAM CSF3R CSH2 CXCR3 DCLRE1C DDN DDX3X DNAI7 DRC1 EFEMP2 EGR3 EMC9 ERBB4 ERVV-1 F2 FABP4
FAM81B FBXO40 FCER1G FCHO1 FOSL2 FOXG1 FUT6 FZD1 GAD2 GAGE13 GBX2 GDF7 GDF9 GFAP GH2 GLT6D1 GNA15 GOLGA8M GPR68 GPR75 GPT GRAPL GRIA1 GRXCR1 GTF2I
H2BC3 HAS1 HES2 HPX HSD11B2 HSD3B1 HVCN1 IL10RA IL12RB1 IL2RA INHBB INTS11 ISLR KCNE4 KHDC3L KLHL6 KRTAP4-1 LHB LMX1A LOC124904411 LRRC71 LSM12 MAGEB17 MAGED4 MAPK11
MAS1 MCIDAS MGST2 MS4A13 MUC13 MUC22 MYLK2 NANOGNB NCOA5 NHERF4 NIPAL4 NKAIN1 NLRP14 NNMT NOVA1 NPR1 NTN5 NUBP1 OCSTAMP OR10A6 OR1L6 OR2J3 OR51M1 OR52E5 OR5V1
OR6F1 ORC4 PATE1 PCDHB12 PCDHGA3 PCDHGC4 PDE6C PKD2L2 PLA1A PLA2G4D PLCG1 PLVAP PNMA8C PODN POU3F2 PRF1 PRG4 PRKCB PRND PRPH PRRX1 PRSS54 PRSS55 PRSS57 PSKH2
PVRIG RAD51D RANBP6 RBM20 RETNLB RGS11 RGS4 RNF187 RSPH6A S100B SCLT1 SEMA5B SERPINB7 SFTPB SH2D1A SH3TC2 SHISA8 SLC26A1 SLC26A9 SLC28A2 SLC38A4 SLC46A2 SLC6A12 SMDT1 SPATS1
SPEM1 SPO11 STAT5A STC1 SULT1A4 TAS2R43 TBX18 TCP11 TECTB TEP1 TGM4 THEM5 TMEM184A TMEM187 TMEM235 TMPRSS15 TMPRSS3 TNFRSF19 TOMT TRPV5 TRPV6 UBQLNL URAD UROC1 USP9X
WFDC6 ZBTB8A ZNF644 ZNF683

Silenced gene: RAB3A
